PARVG
Homo sapiens, Harmonizome dataset LINCS L1000 CMAP CRISPR Knockout Consensus Signatures

parvin, gamma. Members of the parvin family, including PARVG, are actin-binding proteins associated with focal contacts.[supplied by OMIM, Aug 2004] (NCBI Entrez Gene Database, 64098)

Link: https://ncbi.nlm.nih.gov/gene/64098
Set type: gene perturbation
Association: gene-gene associations by differential expression of gene A following perturbation of gene B
Measurement: gene expression by L1000 assay

Increased expression (249):
CHI3L1, EPHB2, CHP1, RPS4Y1, EFEMP1, FAM171A1, ZIC1, IKBKE, CA12, CXCL8, BASP1, MEF2C, CHST2, NAMPT, HLA-DQA1, SRGN, ARPP19, S100A9, RGS4, ADM, PITX3, GGH, RHOB, UCHL1, SORBS2,
AZU1, RCBTB2, JCHAIN, EFHD1, KRT81, SCD5, FGF1, ZBTB38, AKR7A2, RND3, THBS1, KLF2, FBN2, KLF9, PLAUR, PIGR, RB1, MT1E, TSC22D3, RGS1, LGALS1, TCN1, DUOX2, CLCA1, OLFM4,
OGFRL1, SAMSN1, EVI2A, CDC42EP3, GJA1, TSPO, ARMCX1, NFAT5, POSTN, NR1D2, ZBTB43, AK1, KDM5D, CXCL1, CNN3, PADI2, NRIP3, FTH1, CNTN1, IL7R, BTG1, HEY1, CLCA4, ADAM19, PER1,
PFN2, TTN, MYBPC1, SLC25A37, CTSG, SGK1, STMN2, SDC2, MYO1B, RHOBTB3, PRG2, CHPT1, EDEM3, CCP110, STEAP3, CCN2, AKR1B1, CYBRD1, MAB21L2, CD58, PRAME, STAC, PTPRK, SOD2, RTN2,
CA2, SV2A, SCPEP1, MYL1, UGT2B17, PLPP3, RCAN1, GIMAP4, NXPE4, KCNJ2, OLFML2A, RNASE3, MYB, AK5, FHOD3, POU2AF1, TRIP6, PRKAR2B, CYFIP1, ADH1C, AKR7A3, NAV2, GBP1, UBE2D1, LY75,
NDRG2, GBE1, STOM, EIF1AY, ATP8A1, TLR4, TNC, NNAT, NEFM, ZG16, MXRA8, NPY, DMXL2, ARMCX3, NID2, MAB21L1, FLNC, NFIL3, DNAJB9, SRC, PKM, BPI, PPP2R5E, NETO2, FNDC3B,
ADGRA3, GABRP, VNN1, MBOAT2, PLOD2, RIOK3, SIK1, CEACAM7, RAP2A, SLC35D1, TSPAN4, CSF2RB, PKIA, CTSB, CDX1, RGCC, SPOCK1, CYTIP, PBX3, RRAGD, NDUFB5, CHI3L2, MT1HL1, GFAP, HSPB6,
PFKM, KLF7, PRR16, EYA1, POPDC3, LOX, MYL6B, GNAO1, DDN, ARFIP2, BHMT, BCL2A1, MT1X, ABHD4, SEMA6A, SLC4A4, CCDC85B, MOK, DIPK1A, BBOX1, SUCLG2, LRRN3, SPINK4, PID1, BIN1,
ZNF331, ENC1, KCNS1, PTPRD, SLC16A1, VEGFC, DEFA4, MUC2, SLN, DDX3Y, CTSS, SLAMF7, SLC26A2, ASB13, RAB3IL1, FSTL1, MET, OPHN1, DYSF, ATP1A2, PDP1, SERPINA3, RAB27A, SYNE3, THBD,
P4HA1, PCLO, GPA33, RNF11, MYOG, IGSF3, LTBP1, PSTPIP2, USP32P2, SLC1A2, LILRB3, SRPK2, PNMA2, DEFA6, NSG2, MMP12, CYBB, TNNI1, CEP170, ZFHX4, NCF1C, SIX3, TAGLN3, PRSS12

Decreased expression (250):
HMGCS1, SORL1, XIC, HOPX, DHRS2, AMDHD2, SCGB2A2, CRIP1, ZNF589, AQP3, TSPAN8, SCGB1D2, ADGRG2, PERP, SCGB2A1, CEBPA, CHRDL1, TFPI, FABP4, APOD, SERPINF1, AGR2, TENT5A, CPE, SFTPC,
SERPINA5, SPON1, ESR1, CHN2, SPARCL1, EPCAM, SELENOP, SCNN1A, SPON2, TGFBR3, NKX2-2, PTGIS, PPP1R13B, AKR1C3, KLK11, PLAAT3, FGFR1, DNAJC12, KRT8, DSG1, APOA1, IFI27, GPC3, FILIP1L, ARHGEF3,
DKK2, MUC16, HSD17B11, NXN, CD99, PCSK5, SERINC5, LYPD1, STK26, AOC3, ANO1, SMC1A, ALDH1A1, ST14, ZBTB35, C7, FBXO21, S100A4, SPINT2, MFAP5, PEG3, OAS3, DPP4, ANKRD10, CLGN,
KLK8, CST1, RAP1GAP2, BCAP31, RBM47, CXADR, TESC, SORBS1, PDZK1, PLN, CYB5A, SPR, SLC1A1, NHS, TSPAN13, FRY, FAM169A, KLK7, CDH1, IRAK1, BCAT2, AQP1, HERC6, FGG, UBA1,
RAMP1, EGR2, TACSTD2, RNASE1, TMPRSS4, ACKR1, MX1, APLP2, CX3CL1, TOX3, ALDH5A1, TMEM100, KRT19, MAP7, RNPS1, EMP2, CRYBG1, VAMP8, ZNF165, MTUS1, EGFL6, NUDT9, FZD5, SCUBE2, AZGP1,
POLR2D, GAB2, CYP26B1, PCSK1, BRINP3, ABLIM1, ST6GAL1, KLK10, MXRA5, SEZ6L2, PLLP, SLPI, EMX2, MMP10, TLCD3A, IL1R1, KIAA0040, TAPBP, F2RL1, COL15A1, CPVL, COL6A2, SLCO3A1, SPINK1, IFIT1,
IMPA2, SC5D, ADH1B, TIMP4, CACNA1D, MAOB, BCAT1, NR2F1, CP, NDNF, ID2, TM4SF1, NUP62CL, MORC4, ISG15, ACD, PON3, NR0B1, RASSF2, ADIRF, ITIH5, IL17RB, MELK, RAB25, TRIM14,
THBS2, SOX17, GNAS, STK10, TM4SF4, PELI2, PPL, PMM2, CRIP2, IRF8, MSLN, KCNE4, GDF15, NSDHL, CBFB, FA2H, ALOX15B, EDNRA, PDGFRL, AMIGO2, SLC16A5, HERC5, NPTXR, SFTPD, PDZD2,
S100A10, HS3ST1, LYZ, CNPY3, UVRAG, FLNA, RAI2, APOH, ANXA4, MCUB, HOXD1, BHLHE41, PARP4, TLE2, OSBPL10, TYRP1, COBLL1, KRT18, ASPN, ASRGL1, DPT, ARG2, PPARG, ABCA3, GREB1,
HEBP2, GLDC, MGST2, SFTPA2, RBM38, RAB20, S100P, A2M, STK39, CLDN1, KLRC3, GATA6, SFTPB, SPRY4, TFAP2C, PRSS8, CDKN2A, ETNK1, PAGE4, RUNX3, DSC1, AADAC, TMEM267, SULT1C2, CST6
